MAP3K7_knockout_246_GSE34417
Homo sapiens, Enrichr library Kinase Perturbations from GEO

Study: GSE34417
Set type: genes differentially expressed after knockdown, knockout, mutation or overexpression of the named gene
Resource: http://www.ncbi.nlm.nih.gov/geo/

Up-regulated or higher (300):
NIF3L1, CPT1A, PPP3CC, PHF7, KLHL12, EVA1A, CCDC32, DCUN1D2, ASAH2, MAP1LC3A, RPL13, TEX35, KLHDC10, FAM234B, APH1A, FOXRED2, LEPROTL1, IFT52, TPCN1, WDR3, XBP1, NLE1, MAP3K20, CTSA, MUC20,
HMX1, BCL11B, MTRFR, DELE1, SYTL3, FBXO32, FBXO45, SSX2IP, CCDC158, CDIPT, KIAA1143, GALNT10, GDE1, CRYBG3, RPL3, ZBTB6, ABCB4, TTYH2, TREML2, OGFOD3, HS3ST3B1, KLHL15, PPARGC1B, F12, THBS3,
MOBP, PGM1, CTSH, MAPK10, MVB12B, ERLEC1, MTA3, UBASH3A, KIF1A, CS, FBXW2, TIFA, EEF1A1, ATOSB, PLA2G6, EPHA4, ADAMTS5, RNF141, HEXIM2, MOB4, ATG16L1, NRAP, CHDH, INSYN2A, FBXL7,
AQP11, ZNF605, ARHGEF18, RIOK3, STX3, PFKFB4, FKBP5, SCN9A, ITK, HOXB8, RILPL1, CNTNAP2, TMEM108, RALBP1, FAM234A, BCAS3, SHTN1, NT5C3A, ALDH6A1, PPIL3, PDE6H, PDCD4, FAM120A, FBXO9, RPS9,
USP39, RPL19, PAX1, AKR1D1, RPAIN, LY86, TRPC6, KISS1R, PDE1C, ZFTRAF1, GPI, FBXL12, MARCHF2, HYAL1, CMC4, CAND2, SLC27A2, RAB7A, F7, PLAA, VASN, TADA2B, WIPI1, TAFA3, TTC21B,
GALR1, CTNND1, ASCL3, ZNF76, SYT1, DUSP1, ASCC2, BNIP2, H2AC25, PLPP6, PEX11A, FBXO22, CCDC62, SCPEP1, RAB40C, CCR10, RPUSD2, SIRPB1, AK3, CXADR, CREB3L2, DHRS3, FAM133B, IFIT1, DEF6,
GTF2I, STAU1, CLPTM1L, GPR108, OXSM, TMX4, PDK2, TNK1, TMT1B, DCAF6, ERCC4, TMEM273, FBXL20, CNOT11, RXRB, WBP1L, B3GALT2, SCARB2, RPLP0, SAXO2, SEMA6C, GCK, PADI4, NPC2, IL18,
FTH1, CEBPD, CLEC16A, PKIG, SLC8A2, RAF1, NEDD9, TENT2, CYLD, MST1R, TJP2, SDF4, DDIT4, HHAT, ENTREP3, CTSB, SNAP25, CARD6, PPIC, SLC25A53, USP3, TFF1, IL20RA, CUL4B, SLC17A6,
CHL1, EIF2AK1, FZD7, RPL28, WLS, PHGDH, OSBPL9, CTBP1, TMEM125, SNX19, IFT70B, HK1, CNPY1, PNPLA7, PPP2CA, LGR5, FBXW4, ITM2C, STX7, MFAP4, DPYS, FABP7, SNX17, IFI16, RPS28,
CHMP1A, PLPPR5, LCA5, PLCD1, EMB, LYN, SACK1G, HPS5, ZNF385B, GLT8D2, BRAT1, UVSSA, TNNC2, TTLL9, KRTAP13-2, TPRG1, URB1, TMEM165, LYL1, GOLM1, LENG9, LAPTM4A, INTU, GALNT4, LIMK2,
GRN, ADCY7, TIRAP, FES, LRRC52, TSPAN33, ZIC5, GTF3C3, CEP131, KRT16, TTPAL, INPP5K, C1GALT1C1, RASEF, RTL5, RIMS1, CRTAM, COL4A3, SLC30A1, FAM117B, PMP22, CYP27A1, CFAP95, RPL26, GABARAPL2,
CCDC47, KRT34, ASAH1, RNF150, PHOSPHO2, CD164, TMEM106B, TSNAX, IL4, USP27X, ZDHHC24, SPIN1, DHX9, NONO, TM6SF1, ADAM7, LRRC56, DNAJC1, RPS18, BHMT, AP1S2, POU4F1, SLC35A5, DIDO1, PIKFYVE

Down-regulated or lower (300):
TRAPPC9, PLP1, LDLR, RGS5, HAND2, ADGRF4, STEAP2, STX6, RAB9B, NUP50, P3H1, RAD52, DAPK2, GABRP, KCNJ1, ABCB1, FBRSL1, LMTK2, ESPL1, CACNB1, KPNB1, B3GALT6, ADGRG2, EGR1, RTTN,
ACE, CARMIL1, CLDN11, SMC4, INF2, LY75, COL4A1, SYCE1, RP1, FAM149A, PLBD1, CNDP1, MEMO1, KREMEN1, CIAO2B, AMY2A, MRPS14, FGFBP3, MAPK8IP2, CDKN2A, MAMSTR, KANK2, ATF3, PCBP1, RALA,
FUT9, ARHGAP21, PDIK1L, NUP107, PTCHD1, TGIF1, COQ10A, FREY1, CYP2J2, TPTE2, TUBA8, KCNF1, LAMC2, BLM, MYH11, SHMT1, TTC23, PRDM6, IBSP, GNB1, CCDC81, IRX6, PRKCB, MGMT, ATP6V0E2,
OR52A5, TYMS, SURF6, SYT13, JADE1, AGRN, CD22, TTI1, STYX, CCDC92, SCOC, TNIK, KCNA4, TRDMT1, OTULINL, NR2C2, VGLL1, LSM7, HCK, BCAT1, TMEM51, CLCNKA, CHURC1, JUN, NUP210,
AGPAT1, CREB1, INSYN2B, PLA2G1B, ATP1A2, COL4A5, ANKRD26, LRRIQ3, CCNE2, IL12RB2, SPMAP1, CLASP1, EPPIN-WFDC6, CCND1, ATAT1, KDM2B, ZFP92, TNPO3, SLC4A8, DPYSL3, PTCH1, GNGT1, EFCAB12, SLC7A3, GNG13,
CCT8, ADAMTS2, CCSER1, PEMT, LPAR6, CENPC, ISL2, PMEPA1, COL11A2, KDM8, RPS27L, CIT, DAB1, TMEM107, MYCT1, VAPB, CYP4A11, SQLE, CD248, SEMA4D, TRPM8, CRYBG1, SFRP1, CD109, PRKG2,
TARDBP, OPTN, DSCAM, HEBP2, FZD6, POU5F1, NFKBIB, NUDT15, TRIM7, HELQ, ACTG1, ADD2, PGAP1, ABO, LIMA1, MRPS10, EXOC1, CAPZA3, GAS2L2, NAGS, WDR48, SMARCE1, CATSPERD, PRRC1, VIT,
HMGCS1, CLCA2, ENTPD7, ZCCHC14, RAB40B, FASN, TRIM16, CHTF18, INPP5B, CYFIP2, SBK1, NEURL1, PSIP1, NECAB1, HIVEP3, RANGRF, NUCLEOLIN, RUNDC3B, PM20D2, CHRDL1, GABRR2, HOXB4, ADGRD1, ZNF750, PLCG2,
SEPTIN11, THPO, PAPPA, POU3F3, MATCAP2, MEOX1, PARVA, PEBP4, OR52A1, BIN1, LRP2BP, HLA-DRA, PAX9, TMEM201, TSPAN9, CEP76, NAA11, HPS3, CLDN8, CNBD2, MCOLN3, VNN1, ADAMTSL1, CRYGC, NUP54,
SLC22A24, SRRM4, LRRC69, GTPBP10, TAL1, ZNF443, NADK, FAXC, TTLL11, CAMKK2, PRMT3, UBE2B, NEUROD4, GPM6B, MTHFD2, PRKD1, RWDD4, OVOS2P, UGT2B17, NEXMIF, COPB2, FRMPD2, ITGB1, CR2, CCNB3,
BCL7B, TXK, NOD1, MARK1, TANK, ARPP19, MAP3K10, ARPC2, AMDHD2, PITPNM2, BMP5, RGS1, SLC10A1, GPR158, MCM9, ENOX1, CLMP, ABCA2, DNAJB1, PUS3, HYPK, TTN, GBP6, BCL2A1, DNAJB13,
SUMO2, TEX9, E2F2, ANGPTL1, SORCS1, DES, CDR2, TMPRSS2, GFPT1, DNAJC22, BCL9, EHD2, COPS9, ZFR2, DMD, TSPAN32, SC5D, ZNF668, RGS2, WBP4, MORF4L2, HOXA2, NUDT9, PLK4, HNRNPA2B1
